CPC006 HA1E 6H-bi 2536-10.0
Homo sapiens, Enrichr library LINCS L1000 Chem Pert

Set type: genes differentially expressed after treatment with a drug or compound
Resource: https://clue.io/

Up-regulated or higher (184):
AASS, ABI2, ACOX3, AFF1, AHCYL2, ALAD, ALG12, ALOX5AP, AOX1, AP1S1, AP2S1, APBB2, APMAP, APOE, ARHGAP28, ARHGAP33, ARHGAP35, ARL8B, ARMC1, ARMC6, ATP6V0A2, ATXN2L, AURKA, BAX, BCL7C,
BTF3P11, C11orf71, C1orf116, C1QA, C2CD2L, C2orf42, C5, CA12, CACNA1B, CACNA1D, CACNB2, CALD1, CALU, CAPN10, CBFA2T2, CCDC59, CCND2, CCR9, CDC45, CDS2, CEP104, CEP76, CFH, CHMP6, CHRDL1,
CIZ1, CLDND1, CLEC10A, CLN8, CLPX, CLTA, CMPK1, CNPPD1, COL18A1, COL1A1, COX7C, CPD, CPNE3, CRISP1, CSF2RA, CTRB2, DAPK1, DCAF11, DDX18, DERA, DHRS12, DLGAP2, DNAAF2, DPM2, DSG2,
DTNA, DYRK2, EGFR, EI24, EIF2B3, EN1, ENPP1, EPOR, ERBB3, FAH, FAM174C, FAM53C, FERMT2, FOXC2, GAPDH, GFAP, GGA2, GJB5, GM2A, GNAI3, GRIN2A, GRN, GSTT4, GTF2H3, H2BC4,
H4C4, HAVCR1, HEMK1, HEXB, HIGD2A, HLA-DRA, HNF4G, HSPA1L, HSPH1, HTR5A, HUS1, IFT122, IGFBP6, IGHM, IMPG1, INKA2, ITCH, JUN, KCNH6, KCNJ12, KCNK1, LAP3, LGR5, LOXL2, MAPK11,
MEAK7, NAP1L1, NAXD, NOL3, NOP14-AS1, NOTCH1, NOX4, NPAS1, NPHP4, NPHS1, NR0B1, NRSN2, NRTN, NRXN2, ODR4, OGFOD3, OXSR1, P2RY2, P4HA2, P4HTM, PLCE1, PMEPA1, PNP, PRCP, PRKCQ,
PTN, RAB3GAP2, RAD50, RASGRF1, RASL12, REG1CP, RETREG2, SLC17A7, SMC1A, SZRD1, TAF1A, TAX1BP1, TCP10L3, TEDC2, TGFB2, THAP1, TMEM97, UBE2C, USP1, VAPB, VWA7, WASHC3, ZNF430, ZNF443, ZNF783,
ZNF79, ZNHIT1, ZNHIT2, ZNHIT6, ZPBP, ZRSR2, ZSCAN12, ZSCAN16, ZYX

Down-regulated or lower (103):
- RPN1 (ribophorin I)
- NRAS (NRAS proto-oncogene, GTPase)
- BECN1 (beclin 1)
- ADM (adrenomedullin)
- CASP3 (caspase 3)
- PRR15L (proline rich 15 like)
- NUS1P3 (NUS1 pseudogene 3)
- RECK (reversion inducing cysteine rich protein with kazal motifs)
- COL8A1 (collagen type VIII alpha 1 chain)
- ATP6V1D (ATPase H+ transporting V1 subunit D)
- CPVL (carboxypeptidase vitellogenic like)
- AP1M2 (adaptor related protein complex 1 subunit mu 2)
- FTSJ1 (FtsJ RNA 2'-O-methyltransferase 1)
- SATB1 (SATB homeobox 1)
- CDHR1 (cadherin related family member 1)
- ELF5 (E74 like ETS transcription factor 5)
- EXOSC4 (exosome component 4)
- CISD1 (CDGSH iron sulfur domain 1)
- ARHGAP32 (Rho GTPase activating protein 32)
- DRAM1 (DNA damage regulated autophagy modulator 1)
- BCR (BCR activator of RhoGEF and GTPase)
- EYA2 (EYA transcriptional coactivator and phosphatase 2)
- EVA1B (eva-1 homolog B)
- CCL5 (C-C motif chemokine ligand 5)
- TFDP1 (transcription factor Dp-1)
- C10orf88 (chromosome 10 open reading frame 88)
- BBS4 (Bardet-Biedl syndrome 4)
- ARIH2 (ariadne RBR E3 ubiquitin protein ligase 2)
- NIPSNAP1 (nipsnap homolog 1)
- ABHD17A (abhydrolase domain containing 17A, depalmitoylase)
- CDK5RAP3 (CDK5 regulatory subunit associated protein 3)
- AMBRA1 (autophagy and beclin 1 regulator 1)
- PLA2G15 (phospholipase A2 group XV)
- PSMB10 (proteasome 20S subunit beta 10)
- DHRS2 (dehydrogenase/reductase 2)
- EIF4A1 (eukaryotic translation initiation factor 4A1)
- EHMT1 (euchromatic histone lysine methyltransferase 1)
- HHEX (hematopoietically expressed homeobox)
- HBB (hemoglobin subunit beta)
- CNDP2 (carnosine dipeptidase 2)
- ARHGAP25 (Rho GTPase activating protein 25)
- GGA1 (golgi associated, gamma adaptin ear containing, ARF binding protein 1)
- ARF1 (ARF GTPase 1)
- LSM5 (LSM5 homolog, U6 small nuclear RNA and mRNA degradation associated)
- GATA3 (GATA binding protein 3)
- HROB (homologous recombination factor with OB-fold)
- ACTA2 (actin alpha 2, smooth muscle)
- ADCY2 (adenylate cyclase 2)
- BRAP (BRCA1 associated protein)
- PCM1 (pericentriolar material 1)
- PLEKHH3 (pleckstrin homology, MyTH4 and FERM domain containing H3)
- DNAH17 (dynein axonemal heavy chain 17)
- GABRR2 (gamma-aminobutyric acid type A receptor subunit rho2)
- DAXX (death domain associated protein)
- DENR (density regulated re-initiation and release factor)
- CREB3L1 (cAMP responsive element binding protein 3 like 1)
- GNG11 (G protein subunit gamma 11)
- SH3BP5 (SH3 domain binding protein 5)
- DTX3 (deltex E3 ubiquitin ligase 3)
- ATG9A (autophagy related 9A)
- EIF5A (eukaryotic translation initiation factor 5A)
- AQP8 (aquaporin 8)
- ACOT7 (acyl-CoA thioesterase 7)
- PVRIG (PVR related immunoglobulin domain containing)
- JADE2 (jade family PHD finger 2)
- ARHGAP33 (Rho GTPase activating protein 33)
- BAHCC1 (BAH domain and coiled-coil containing 1)
- DNAH9 (dynein axonemal heavy chain 9)
- TCERG1 (transcription elongation regulator 1)
- ABL2 (ABL proto-oncogene 2, non-receptor tyrosine kinase)
- PSMD9 (proteasome 26S subunit, non-ATPase 9)
- EIF2B1 (eukaryotic translation initiation factor 2B subunit alpha)
- H1-1 (H1.1 linker histone, cluster member)
- ACTR5 (actin related protein 5)
- ITGA6 (integrin subunit alpha 6)
- CPE (carboxypeptidase E)
- USP14 (ubiquitin specific peptidase 14)
- ATP2B1 (ATPase plasma membrane Ca2+ transporting 1)
- PTPN1 (protein tyrosine phosphatase non-receptor type 1)
- GNPDA1 (glucosamine-6-phosphate deaminase 1)
- PRB1 (proline rich protein BstNI subfamily 1)
- DMAC2L (distal membrane arm assembly component 2 like)
- ELAVL1 (ELAV like RNA binding protein 1)
- GAPDH (glyceraldehyde-3-phosphate dehydrogenase)
- NOP14-AS1 (NOP14 antisense RNA 1)
- B3GALT1 (beta-1,3-galactosyltransferase 1)
- ZNF318 (zinc finger protein 318)
- MTCL1 (microtubule crosslinking factor 1)
- CADM4 (cell adhesion molecule 4)
- ALMS1 (ALMS1 centrosome and basal body associated protein)
- OGT (O-linked N-acetylglucosamine (GlcNAc) transferase)
- JMJD6 (jumonji domain containing 6, arginine demethylase and lysine hydroxylase)
- CFLAR (CASP8 and FADD like apoptosis regulator)
- AIMP2 (aminoacyl tRNA synthetase complex interacting multifunctional protein 2)
- CAMLG (calcium modulating ligand)
- CLEC7A (C-type lectin domain containing 7A)
- KLHL22 (kelch like family member 22)
- CROCC (ciliary rootlet coiled-coil, rootletin)
- BMAL1 (basic helix-loop-helix ARNT like 1)
- BRD4 (bromodomain containing 4)
- GRIN1 (glutamate ionotropic receptor NMDA type subunit 1)
- EIF4EBP1 (eukaryotic translation initiation factor 4E binding protein 1)
- TNF (tumor necrosis factor)
